Gene list: CPC013 MCF7 24H-BRD-K97764662-10.0
Species: Homo sapiens
Database: Enrichr library LINCS L1000 Chem Pert
Set type: genes differentially expressed after treatment with a drug or compound
Resource: https://clue.io/

Up-regulated or higher (20):
- DPYSL4 (dihydropyrimidinase like 4)
- AKR1C2 (aldo-keto reductase family 1 member C2)
- ZWILCH (zwilch kinetochore protein)
- SRCAP (Snf2 related CREBBP activator protein)
- DNMT3L (DNA methyltransferase 3 like)
- ADH5 (alcohol dehydrogenase 5 (class III), chi polypeptide)
- ATN1 (atrophin 1)
- HIC2 (HIC ZBTB transcriptional repressor 2)
- BATF (basic leucine zipper ATF-like transcription factor)
- GHR (growth hormone receptor)
- EDA (ectodysplasin A)
- BAZ2A (bromodomain adjacent to zinc finger domain 2A)
- ADAMTS8 (ADAM metallopeptidase with thrombospondin type 1 motif 8)
- SPDL1 (spindle apparatus coiled-coil protein 1)
- CTAGE11P (CTAGE family member 11, pseudogene)
- GUCY1B2 (guanylate cyclase 1 soluble subunit beta 2 (pseudogene))
- PIN1P1 (peptidylprolyl cis/trans isomerase, NIMA-interacting 1 pseudogene 1)
- PPP6R1 (protein phosphatase 6 regulatory subunit 1)
- ZXDB (zinc finger X-linked duplicated B)
- KCTD14 (potassium channel tetramerization domain containing 14)

Down-regulated or lower (7):
- C2CD2 (C2 calcium dependent domain containing 2)
- CAPNS1 (calpain small subunit 1)
- CHD3 (chromodomain helicase DNA binding protein 3)
- FKBP4 (FKBP prolyl isomerase 4)
- PSME2 (proteasome activator subunit 2)
- TFDP1 (transcription factor Dp-1)
- TIMM17B (translocase of inner mitochondrial membrane 17B)
